Organism: Homo sapiens
Source: Harmonizome dataset Tahoe Therapeutics Tahoe 100M Perturbation Atlas
Set type: drug perturbation
Association: gene-drug perturbation associations by differential expression of gene following drug perturbation
Measurement: gene expression by RNA-seq

Increased expression (100):
- NAV2 (neuron navigator 2)
- ITGB1 (integrin subunit beta 1)
- EXT1 (exostosin glycosyltransferase 1)
- ACTG1 (actin gamma 1)
- EEF1A1 (eukaryotic translation elongation factor 1 alpha 1)
- GAPDH (glyceraldehyde-3-phosphate dehydrogenase)
- ZNF292 (zinc finger protein 292)
- CREB5 (cAMP responsive element binding protein 5)
- SAMD4A (sterile alpha motif domain containing 4A)
- UBR5 (ubiquitin protein ligase E3 component n-recognin 5)
- PTK2 (protein tyrosine kinase 2)
- GBE1 (1,4-alpha-glucan branching enzyme 1)
- USP3 (ubiquitin specific peptidase 3)
- VPS13B (vacuolar protein sorting 13 homolog B)
- SRRM2 (serine/arginine repetitive matrix 2)
- SBF2 (SET binding factor 2)
- HNRNPA2B1 (heterogeneous nuclear ribonucleoprotein A2/B1)
- UPP1 (uridine phosphorylase 1)
- MCTP1 (multiple C2 and transmembrane domain containing 1)
- ADAM9 (ADAM metallopeptidase domain 9)
- CORO1C (coronin 1C)
- ANK2 (ankyrin 2)
- NCKAP1 (NCK associated protein 1)
- ZFAND3 (zinc finger AN1-type containing 3)
- PRKDC (protein kinase, DNA-activated, catalytic subunit)
- PRELID2 (PRELI domain containing 2)
- RUNX1 (RUNX family transcription factor 1)
- LOC112694756 (uncharaterized LOC112694756)
- RPL23 (ribosomal protein L23)
- RAD51B (RAD51 paralog B)
- IGF2BP2 (insulin like growth factor 2 mRNA binding protein 2)
- PTBP2 (polypyrimidine tract binding protein 2)
- YWHAZ (tyrosine 3-monooxygenase/tryptophan 5-monooxygenase activation protein zeta)
- ANXA5 (annexin A5)
- IMMP2L (inner mitochondrial membrane peptidase subunit 2)
- ANKRD11 (ankyrin repeat domain 11)
- EXOC4 (exocyst complex component 4)
- HIVEP2 (HIVEP zinc finger 2)
- PPP2R2A (protein phosphatase 2 regulatory subunit Balpha)
- ETS1 (ETS proto-oncogene 1, transcription factor)
- HSPA8 (heat shock protein family A (Hsp70) member 8)
- AGAP1 (ArfGAP with GTPase domain, ankyrin repeat and PH domain 1)
- MYH9 (myosin heavy chain 9)
- AHNAK (AHNAK nucleoprotein)
- MKLN1 (muskelin 1)
- RPS8 (ribosomal protein S8)
- RTN4 (reticulon 4)
- RPL4 (ribosomal protein L4)
- ERO1A (endoplasmic reticulum oxidoreductase 1 alpha)
- NAMPT (nicotinamide phosphoribosyltransferase)
- OGA (O-GlcNAcase)
- KDM6A (lysine demethylase 6A)
- FMNL2 (formin like 2)
- HELZ (helicase with zinc finger)
- PKM (pyruvate kinase M1/2)
- ASPH (aspartate beta-hydroxylase)
- RLF (RLF zinc finger)
- USP9X (ubiquitin specific peptidase 9 X-linked)
- FOXO3 (forkhead box O3)
- EGLN1 (egl-9 family hypoxia inducible factor 1)
- RBM39 (RNA binding motif protein 39)
- RBM33 (RNA binding motif protein 33)
- HIF1A (hypoxia inducible factor 1 subunit alpha)
- LRBA (LPS responsive beige-like anchor protein)
- PGK1 (phosphoglycerate kinase 1)
- SMYD3 (SET and MYND domain containing 3)
- ZEB1 (zinc finger E-box binding homeobox 1)
- AGO2 (argonaute RISC catalytic component 2)
- UBR4 (ubiquitin protein ligase E3 component n-recognin 4)
- NUP58 (nucleoporin 58)
- RPL7 (ribosomal protein L7)
- FLNA (filamin A)
- BTAF1 (B-TFIID TATA-box binding protein associated factor 1)
- KAT6A (lysine acetyltransferase 6A)
- COG5 (component of oligomeric golgi complex 5)
- CAMTA1 (calmodulin binding transcription activator 1)
- RPL3 (ribosomal protein L3)
- CAPZA2 (capping actin protein of muscle Z-line subunit alpha 2)
- SPAG9 (sperm associated antigen 9)
- CTNNB1 (catenin beta 1)
- RPL7A (ribosomal protein L7a)
- RPL37A (ribosomal protein L37a)
- ARFGEF3 (ARFGEF family member 3)
- TPR (translocated promoter region, nuclear basket protein)
- TPM3 (tropomyosin 3)
- ASAP1 (ArfGAP with SH3 domain, ankyrin repeat and PH domain 1)
- HNRNPM (heterogeneous nuclear ribonucleoprotein M)
- RPS12 (ribosomal protein S12)
- RB1CC1 (RB1 inducible coiled-coil 1)
- KDM3A (lysine demethylase 3A)
- FOSL1 (FOS like 1, AP-1 transcription factor subunit)
- ZSWIM6 (zinc finger SWIM-type containing 6)
- SLC6A4 (solute carrier family 6 member 4)
- PSMD14 (proteasome 26S subunit, non-ATPase 14)
- EIF3H (eukaryotic translation initiation factor 3 subunit H)
- YEATS2 (YEATS domain containing 2)
- MTMR3 (myotubularin related protein 3)
- RPL5 (ribosomal protein L5)
- PSME4 (proteasome activator subunit 4)
- SMTN (smoothelin)

Decreased expression (100):
DLC1, SMURF2, SEMA3A, HDAC9, RBPJ, FLNB, PBX3, NAV3, HSP90B1, ELL2, EIF4G3, CALD1, PCNX4, ZNF438, NABP1, FRMD4A, MT2A, IARS1, HMGA2, TTR, SCD, HERC4, INTS6, BNC2, IFI16,
SP100, TPM4, ADAMTS6, EFNB2, PABPC1, TMSB10, HSPA5, FTL, STC1, RAB3IP, PHLDA1, RBM25, ENO2, UAP1, LAMB3, BIRC3, IQCJ-SCHIP1, SQLE, PDIA3, ZFP36L1, KRR1, GPHN, CYP51A1, RIGI, SCMH1,
MDM2, SSR3, NUDCD1, ARHGEF28, ERBIN, SLC38A2, ABL2, ASH1L, UBXN4, ANTXR2, ARHGAP29, ARHGAP22, MMAB, UGGT2, MTDH, GOLGA4, MORF4L2, FRMD6, XPC, ANKIB1, BCL10, C2CD2, SETX, MT1X, CANX,
NRIP1, HLA-A, AGO3, ESF1, CBL, RIC1, ITSN2, RPS24, TASOR2, GABARAPL2, TOR1AIP2, NAP1L1, DDX56, VDAC1, THOC2, TMEM87A, PWWP2A, ATP5F1B, CD274, CNTLN, SLC30A7, RAB3GAP1, STAU2, TAOK1, ANKRD17

Gene list: Irinotecan (hydrochloride)_RKO
Irinotecan (hydrochloride) perturbation in RKO cell line (Tahoe Therapeutics)
